Organism: Homo sapiens
Source: Harmonizome dataset LINCS L1000 CMAP Signatures of Differentially Expressed Genes for Small Molecules
Set type: small molecule perturbation
Association: gene-small molecule associations by differential expression of gene following small molecule perturbation
Measurement: gene expression by L1000 assay

Increased expression (50):
- GOLGA8H (golgin A8 family member H)
- EIF4EBP1 (eukaryotic translation initiation factor 4E binding protein 1)
- CHAC1 (ChaC glutathione specific gamma-glutamylcyclotransferase 1)
- PKD1P1 (polycystin 1, transient receptor potential channel interacting pseudogene 1)
- ATF4 (activating transcription factor 4)
- RELB (RELB proto-oncogene, NF-kB subunit)
- EZH2 (enhancer of zeste 2 polycomb repressive complex 2 subunit)
- SOX11 (SRY-box transcription factor 11)
- ASS1 (argininosuccinate synthase 1)
- SLC3A2 (solute carrier family 3 member 2)
- STK38L (serine/threonine kinase 38 like)
- ABHD4 (abhydrolase domain containing 4, N-acyl phospholipase B)
- TSPAN4 (tetraspanin 4)
- CDKN1C (cyclin dependent kinase inhibitor 1C)
- DDIT3 (DNA damage inducible transcript 3)
- IER5 (immediate early response 5)
- CARS1 (cysteinyl-tRNA synthetase 1)
- ATP11B (ATPase phospholipid transporting 11B (putative))
- VNN1 (vanin 1)
- PSAT1 (phosphoserine aminotransferase 1)
- TSC22D3 (TSC22 domain family member 3)
- EFS (embryonal Fyn-associated substrate)
- NEAT1 (nuclear paraspeckle assembly transcript 1)
- FRY (FRY microtubule binding protein)
- DCUN1D4 (defective in cullin neddylation 1 domain containing 4)
- ZFP36 (ZFP36 zinc finger CCCH-type)
- SSR4 (signal sequence receptor subunit 4)
- GADD45A (growth arrest and DNA damage inducible alpha)
- LOC399491
- ARHGEF2 (Rho/Rac guanine nucleotide exchange factor 2)
- TCEA2 (transcription elongation factor A2)
- ZDHHC11 (zDHHC palmitoyltransferase 11)
- CHI3L1 (chitinase 3 like 1)
- MAP1LC3B (microtubule associated protein 1 light chain 3 beta)
- ASNS (asparagine synthetase (glutamine-hydrolyzing))
- NPC1 (NPC intracellular cholesterol transporter 1)
- JUN (Jun proto-oncogene, AP-1 transcription factor subunit)
- ATF3 (activating transcription factor 3)
- TXNIP (thioredoxin interacting protein)
- EGR1 (early growth response 1)
- PPFIBP2 (PPFIB scaffold protein 2)
- 1060P11.3
- CCNB1IP1 (cyclin B1 interacting protein 1)
- TESC (tescalcin)
- ALG13 (ALG13 UDP-N-acetylglucosaminyltransferase subunit)
- AARS1 (alanyl-tRNA synthetase 1)
- PAN2 (poly(A) specific ribonuclease subunit PAN2)
- SNHG32 (small nucleolar RNA host gene 32)
- PKIG (cAMP-dependent protein kinase inhibitor gamma)
- CITED2 (Cbp/p300 interacting transactivator with ED-rich tail 2)

Decreased expression (90):
- AKAP12 (A-kinase anchoring protein 12)
- AKAP7 (A-kinase anchoring protein 7)
- ANXA2 (annexin A2)
- ANXA2P2 (annexin A2 pseudogene 2)
- ARL4C (ARF like GTPase 4C)
- ATP1B3 (ATPase Na+/K+ transporting subunit beta 3)
- ATP2B4 (ATPase plasma membrane Ca2+ transporting 4)
- BICC1 (BicC family RNA binding protein 1)
- CAPN2 (calpain 2)
- CAV1 (caveolin 1)
- CAV2 (caveolin 2)
- CCL2 (C-C motif chemokine ligand 2)
- CCNA2 (cyclin A2)
- CEACAM6 (CEA cell adhesion molecule 6)
- CNN3 (calponin 3)
- COL15A1 (collagen type XV alpha 1 chain)
- COL5A1 (collagen type V alpha 1 chain)
- COL5A2 (collagen type V alpha 2 chain)
- CP (ceruloplasmin)
- CPOX (coproporphyrinogen oxidase)
- CXCL1 (C-X-C motif chemokine ligand 1)
- DAB2 (DAB adaptor protein 2)
- DLD (dihydrolipoamide dehydrogenase)
- DNAJC9 (DnaJ heat shock protein family (Hsp40) member C9)
- DPYSL2 (dihydropyrimidinase like 2)
- EMP1 (epithelial membrane protein 1)
- F11R (F11 receptor)
- FABP5 (fatty acid binding protein 5)
- FGA (fibrinogen alpha chain)
- FGB (fibrinogen beta chain)
- FGG (fibrinogen gamma chain)
- FKBP1B (FKBP prolyl isomerase 1B)
- FSTL1 (follistatin like 1)
- FXYD3 (FXYD domain containing ion transport regulator 3)
- GJA1 (gap junction protein alpha 1)
- GNG11 (G protein subunit gamma 11)
- HP (haptoglobin)
- HS3ST1 (heparan sulfate-glucosamine 3-sulfotransferase 1)
- IGF1 (insulin like growth factor 1)
- IGFBP3 (insulin like growth factor binding protein 3)
- IL7R (interleukin 7 receptor)
- IQGAP1 (IQ motif containing GTPase activating protein 1)
- KPNB1 (karyopherin subunit beta 1)
- KRT19 (keratin 19)
- LAMA4 (laminin subunit alpha 4)
- LAMB1 (laminin subunit beta 1)
- LEF1 (lymphoid enhancer binding factor 1)
- LMNB1 (lamin B1)
- MELK (maternal embryonic leucine zipper kinase)
- MSLN (mesothelin)
- MTUS1 (microtubule associated scaffold protein 1)
- MUC16 (mucin 16, cell surface associated)
- NRIP1 (nuclear receptor interacting protein 1)
- PCLAF (PCNA clamp associated factor)
- PGAM1 (phosphoglycerate mutase 1)
- PI3 (peptidase inhibitor 3)
- PIK3R1 (phosphoinositide-3-kinase regulatory subunit 1)
- PLCB3 (phospholipase C beta 3)
- PLOD2 (procollagen-lysine,2-oxoglutarate 5-dioxygenase 2)
- PON2 (paraoxonase 2)
- PPARG (peroxisome proliferator activated receptor gamma)
- PRKAR2B (protein kinase cAMP-dependent type II regulatory subunit beta)
- PRSS23 (serine protease 23)
- PSD3 (pleckstrin and Sec7 domain containing 3)
- PSPH (phosphoserine phosphatase)
- PTP4A2 (protein tyrosine phosphatase 4A2)
- RARRES2 (retinoic acid receptor responder 2)
- RRM2 (ribonucleotide reductase regulatory subunit M2)
- S100A6 (S100 calcium binding protein A6)
- S100A7 (S100 calcium binding protein A7)
- SCGB2A1 (secretoglobin family 2A member 1)
- SDC2 (syndecan 2)
- SEMA3C (semaphorin 3C)
- SLC26A2 (solute carrier family 26 member 2)
- SPON1 (spondin 1)
- ST6GALNAC5 (ST6 N-acetylgalactosaminide alpha-2,6-sialyltransferase 5)
- TBC1D4 (TBC1 domain family member 4)
- TFF3 (trefoil factor 3)
- TFRC (transferrin receptor)
- TGFBR2 (transforming growth factor beta receptor 2)
- TGM2 (transglutaminase 2)
- TMEM97 (transmembrane protein 97)
- TPI1 (triosephosphate isomerase 1)
- TPR (translocated promoter region, nuclear basket protein)
- TUBB (tubulin beta class I)
- TUBB6 (tubulin beta 6 class V)
- TYMS (thymidylate synthetase)
- WSB2 (WD repeat and SOCS box containing 2)
- ZFPM2 (zinc finger protein, FOG family member 2)
- ZWINT (ZW10 interacting kinetochore protein)

Gene list: BRD-K03063480_PF-477736_HCC515_24_h_1.11_um
